Organism: Homo sapiens
Source: Harmonizome dataset LINCS L1000 CMAP CRISPR Knockout Consensus Signatures
Set type: gene perturbation
Association: gene-gene associations by differential expression of gene A following perturbation of gene B
Measurement: gene expression by L1000 assay

Increased expression (249):
NTS, ID1, CLC, TXNDC9, XIC, BASP1, JCHAIN, OLFM4, AKR1C3, ID4, DCXR, MS4A3, DEFA4, SERPINE2, TCN1, CEACAM8, BAMBI, AOC1, FABP1, NME4, G3BP1, SORD, DHCR24, GATA2, CPA3,
SLC6A8, FGFR3, NEFH, MINPP1, TST, BUB3, PLK1, MT1F, LAPTM4B, CCDC92, FADS1, NAT1, MARCKS, DNAJC15, S100A12, GALC, CSF2RB, PDZD8, FERMT1, PRG2, PBX1, GJA1, ENO2, SLC4A4, NELL2,
MT1G, DLGAP5, GRIA2, HTRA1, CRELD2, TUBB6, PCNA, IGFBP4, GOLGA8A, TCEAL2, PDE4D, POPDC3, CCNB1, CST3, NDN, CCNB2, HEPH, PPP3CA, TPSAB1, DEFA5, ID3, FHOD3, EIF5A, SELENBP1, CSTA,
PLOD2, UCHL1, ADD3, STEAP1, FASN, ALDH4A1, CST7, ACAT2, PGAM1, CSGALNACT1, KDM3A, BEX1, CKAP2, CST1, SCD, CD96, RNASE2, UAP1, SLC47A1, EPHX1, FKBP1B, GPX2, RAPSN, AZU1, AKR1B1,
STXBP2, BPI, BANK1, RCAN1, RAB21, OIP5, WFDC1, ROBO1, HYOU1, EMP3, SFRP1, CYP4F3, PRTN3, MDFIC, TPBG, CRYM, SPOCK1, CCL20, PTH2R, H2AC6, AURKB, PUF60, NUP50, GAS6, ALCAM,
RLIG1, KRT20, SLC27A3, CST4, PTGES, LBR, RFNG, WNT5A, SLC22A4, PRKACB, SPINT2, CYBA, CAMP, PRUNE2, PPP1R3C, ACP3, CHKB, P4HA1, SEMA4C, SLC16A1, SLC39A4, WNT5B, GPX3, KLF5, SPCS3,
XCL1, PCOLCE2, TCEAL1, CCNA2, RUNX3, PENK, FST, P3H2, PYGB, NETO2, SDF2L1, BMI1, KPNA3, TFDP2, CLCA1, ANKRD49, LTBP2, PLTP, SLCO4C1, ELANE, ID2, PLIN2, HDAC4, FBN2, TDP2,
MMP8, KIF11, USP48, LRP4, TECR, NDNF, MSRB1, PF4, CTBP2, ZMYND8, MACIR, ASF1A, APMAP, PITX3, SLC14A1, CLEC11A, MEIS2, QDPR, TNFAIP8, MAD2L1, KLRB1, CDC42EP3, SMAD6, NUDT15, RNF144A,
HAS2, SAP30, AKR1C1, INA, FAM171A1, ADH5, AGTR1, CHEK1, LRRC19, HBD, ENTPD6, SMAD7, NAP1L3, ENPP4, NT5E, BAG2, VBP1, TSPAN4, NINL, SLC6A15, CRIP1, RNASE3, TAF5, NUDT4, AURKA,
ZNF580, GSPT2, CMPK1, RAB33A, CDK2AP2, SLC38A10, CHMP6, TRAPPC3, TKTL1, MXI1, TP53I3, PDIA6, TGFB1I1, SLC25A1, GLDC, LSM2, RERE, PPP2R3C, MFAP2, EMILIN1, DUT, NSL1, IL18RAP, H2AX

Decreased expression (250):
ATF3, PROM1, HSPA1A, LCP1, ASS1, GNAS, IL1RN, CNTN1, RPS4Y1, MGP, VWF, CD55, HOPX, ZKSCAN1, IER5, GBP2, ALDH1A3, CD93, DUSP5, EGR1, S100A8, EMP1, CRABP2, MCL1, TAGLN2,
POSTN, IFI44L, TRIB3, RAB11FIP1, CXCL8, RGCC, C3, GPR37, CDH5, CXCR4, FILIP1L, ADH1B, PEG10, RAPGEF5, NAMPT, G0S2, CXCL2, AZGP1, ACOT9, SPRY1, DSP, EGR3, MX1, SAT1, SPINK2,
IFITM3, YBX3, KLF6, ARPC1A, ADGRF5, CD99, ASPN, PMM2, AKAP9, YRDC, THBS2, GUCY1A1, PODXL, P4HA2, VTCN1, ADM, OXTR, VGLL4, LAMP3, EDN1, SNX10, RASGRP3, IFI27, OAS2, COL5A2,
PMAIP1, MET, CD34, RNPS1, CHI3L2, EGR2, IFIT1, SERPING1, USP18, PDE4B, GEM, IFIT3, ARMCX3, KLHDC10, NELL1, CRK, HERC5, TNFRSF10B, MAP7, CD14, ISG15, MGLL, TFPI, HSPB1, RAP1GAP2,
PLXDC1, TMEM176B, EMCN, MYO6, ZFP36, OAS3, TM4SF1, S100A7, CAV2, TNFRSF21, TTN, IL1B, DEPP1, CXCL10, MXRA5, ANO1, CFB, CSF1R, SASH1, OLFML2A, ARHGAP29, MBL2, FGB, ATP6V1F, SGCE,
CPE, MELK, PIEZO2, CLDN4, ISG20, CYB5R2, CLDN10, FMO2, RGS5, NES, PER1, COL15A1, TRRAP, IFI44, LIMCH1, CD52, PLK2, DUSP2, KLF4, ASNS, STK39, GAB2, FGG, FABP4, MDH2,
GATA6, MTUS1, ABLIM1, SCARB2, CHI3L1, PHACTR2, SLIT2, PPP1R15A, PDAP1, BUD31, TIPARP, OASL, FRY, COL3A1, SPARCL1, ENPEP, TPPP3, SPATS2L, EFNA1, KDM5D, MEF2C, LIF, PDZD2, IFIH1, RFTN1,
PRDX1, COPS6, UBB, WASL, DUSP1, IFRD1, SMURF1, PAPSS2, PELI1, RRAGD, KLF2, SLC1A3, TNFAIP1, FLT1, NR4A1, F12, PARP12, FAM3C, RAB1A, TRIM14, BLNK, INAVA, RIGI, DNAJB1, PSMD10,
REEP5, GAPDH, DNAJC2, TTR, FUT1, AREG, RBM48, RGS3, KCNJ8, A2M, ARPC3, SYBU, ZNF394, IER3, RAB25, MYL1, PUDP, MAFF, CDKN1A, AMDHD2, ZNHIT1, ASAP1, ZNF277, DKK2, RUNX1,
TBL2, XAF1, TTC39A, DICER1, ZNF83, DDIT3, TAOK3, LMO2, F2RL1, EIF4H, DCAF10, IKBKE, AHR, MTMR11, HERC6, SPRR3, AGT, SERPINE1, CD36, CDV3, ERG, CHRNA1, LPP, IFIT2, IGF2BP3

Set: BAZ1B
bromodomain adjacent to zinc finger domain, 1B. This gene encodes a member of the bromodomain protein family. The bromodomain is a structural motif characteristic of proteins involved in chromatin-dependent regulation of transcription. This gene is deleted in Williams-Beuren syndrome, a developmental disorder caused by deletion of multiple genes at 7q11.23. [provided by RefSeq, Jul 2008] (NCBI Entrez Gene Database, 9031)
Link: https://ncbi.nlm.nih.gov/gene/9031
